CPC007 A549 24H-BRD-K87964538-10.0
Homo sapiens, Enrichr library LINCS L1000 Chem Pert

Set type: genes differentially expressed after treatment with a drug or compound
Resource: https://clue.io/

Up-regulated or higher (84):
- ACSBG1 (acyl-CoA synthetase bubblegum family member 1)
- ADCY2 (adenylate cyclase 2)
- ADH5 (alcohol dehydrogenase 5 (class III), chi polypeptide)
- ADRA2A (adrenoceptor alpha 2A)
- AMDHD2 (amidohydrolase domain containing 2)
- AP1M2 (adaptor related protein complex 1 subunit mu 2)
- APBA1 (amyloid beta precursor protein binding family A member 1)
- APOC4 (apolipoprotein C4)
- ARFIP1 (ARF interacting protein 1)
- ARHGAP25 (Rho GTPase activating protein 25)
- ARIH1 (ariadne RBR E3 ubiquitin protein ligase 1)
- ARL2BP (ARF like GTPase 2 binding protein)
- ASB4 (ankyrin repeat and SOCS box containing 4)
- ASGR2 (asialoglycoprotein receptor 2)
- ATF4 (activating transcription factor 4)
- BAIAP2 (BAR/IMD domain containing adaptor protein 2)
- BBIP1 (BBSome interacting protein 1)
- BMAL1 (basic helix-loop-helix ARNT like 1)
- BMP10 (bone morphogenetic protein 10)
- BRAP (BRCA1 associated protein)
- BRCA2 (BRCA2 DNA repair associated)
- C1orf35 (chromosome 1 open reading frame 35)
- C2CD5 (C2 calcium dependent domain containing 5)
- C6orf62 (chromosome 6 open reading frame 62)
- CA14 (carbonic anhydrase 14)
- CACNA1I (calcium voltage-gated channel subunit alpha1 I)
- CD84 (CD84 molecule)
- CDHR1 (cadherin related family member 1)
- CEACAM5 (CEA cell adhesion molecule 5)
- CEBPE (CCAAT enhancer binding protein epsilon)
- CENPM (centromere protein M)
- CENPS (centromere protein S)
- CGREF1 (cell growth regulator with EF-hand domain 1)
- CHRNA9 (cholinergic receptor nicotinic alpha 9 subunit)
- CLDN15 (claudin 15)
- COL8A1 (collagen type VIII alpha 1 chain)
- CPN2 (carboxypeptidase N subunit 2)
- CYP2W1 (cytochrome P450 family 2 subfamily W member 1)
- CYP51A1 (cytochrome P450 family 51 subfamily A member 1)
- DENR (density regulated re-initiation and release factor)
- DHRS2 (dehydrogenase/reductase 2)
- DNAH17 (dynein axonemal heavy chain 17)
- DNASE2 (deoxyribonuclease 2, lysosomal)
- DOCK6 (dedicator of cytokinesis 6)
- DPT (dermatopontin)
- DPYD (dihydropyrimidine dehydrogenase)
- DRD2 (dopamine receptor D2)
- DYNC2LI1 (dynein cytoplasmic 2 light intermediate chain 1)
- EPOR (erythropoietin receptor)
- EPS15 (epidermal growth factor receptor pathway substrate 15)
- ERLIN1 (ER lipid raft associated 1)
- FAM120A (family with sequence similarity 120 member A)
- GFAP (glial fibrillary acidic protein)
- GLP2R (glucagon like peptide 2 receptor)
- GPR22 (G protein-coupled receptor 22)
- GRID2 (glutamate ionotropic receptor delta type subunit 2)
- H2AC11 (H2A clustered histone 11)
- H3C11 (H3 clustered histone 11)
- HEMK1 (HemK methyltransferase 1, mitochondrial release factors N(5)-glutamine)
- HHEX (hematopoietically expressed homeobox)
- HLTF (helicase like transcription factor)
- IGFBP1 (insulin like growth factor binding protein 1)
- IGFBP2 (insulin like growth factor binding protein 2)
- KIF2C (kinesin family member 2C)
- LOC100287387 (uncharacterized LOC100287387)
- MVB12B (multivesicular body subunit 12B)
- NOP14-AS1 (NOP14 antisense RNA 1)
- NOSIP (nitric oxide synthase interacting protein)
- NPC1 (NPC intracellular cholesterol transporter 1)
- NTRK2 (neurotrophic receptor tyrosine kinase 2)
- PPARG (peroxisome proliferator activated receptor gamma)
- PSMC6 (proteasome 26S subunit, ATPase 6)
- PUM2 (pumilio RNA binding family member 2)
- RRN3 (RNA polymerase I transcription factor RRN3)
- RRP8 (ribosomal RNA processing 8)
- SH3BP5 (SH3 domain binding protein 5)
- SHB (SH2 domain containing adaptor protein B)
- SLC14A2 (solute carrier family 14 member 2)
- SNCA (synuclein alpha)
- THAP11 (THAP domain containing 11)
- TRIM13 (tripartite motif containing 13)
- UBE2C (ubiquitin conjugating enzyme E2 C)
- ZNF821 (zinc finger protein 821)
- ZNF83 (zinc finger protein 83)

Down-regulated or lower (31):
FUBP1, CYLD, KEAP1, PSMB10, PRR16, OR7A5, ARSD, BTD, YME1L1, PIGH, NOLC1, HAVCR1, LCOR, MPP3, GCLC, NRIP3, RETREG2, ADAMTS7, KHDRBS3, PLPBP, KAT7, P4HA2, IPO9, GDF10, APRT,
LAMP2, XK, H2BC8, PRY, DTNA, PGGT1B
